Gene list: LJP008 A375 24H-MK-1775-10
Species: Homo sapiens
Database: Enrichr library LINCS L1000 Chem Pert
Set type: genes differentially expressed after treatment with a drug or compound
Resource: https://clue.io/

Up-regulated or higher (136):
ABCA1, ACBD3, ADRB2, AKAP8L, AOC1, AREG, ARID4B, ASS1, ATF3, BAZ1A, BBOX1, BEX4, BHLHE40, BHLHE41, BTG2, C1orf116, CCN1, CCN2, CCND2, CD55, CD9, CDKN1A, CERS6, CHIC2, COBL,
COCH, COL4A5, CXCL13, CXCL8, CXCR4, DDB2, DDIT3, DNAJB2, DUSP1, DUSP10, DUSP14, DUSP5, EGR1, EGR2, EGR3, ELAPOR1, ENC1, F3, FAS, FDXR, FHL2, FOSB, GADD45A, GADD45B, GAS6,
GDF15, GPRC5A, GREB1, GREM1, H1-2, H2AC6, H2BC12, H2BC12L, H2BC5, H2BC6, H2BC7, H2BC9, HBEGF, HLA-DQA1, HMGCS2, HMOX1, HSPA4L, ID2, IDS, IER3, IER5, IFRD1, IGF1R, JUNB, KDM5B,
KRT17, KRT18, LHFPL6, LIF, MAFF, MDM2, ME2, MT1E, NFKBIA, NR4A2, NR4A3, NUPR1, PALLD, PHLDA2, PLCB4, PLK2, PMAIP1, PPP1R15A, PTBP2, PTP4A1, RBM25, RELB, RGS1, RGS2, RHOB,
RHOV, RIOK3, RPS27L, RRAD, RRP12, S100A2, SAT1, SCNN1A, SDC4, SECISBP2L, SERPINA1, SERPINE1, SESN1, SHC1, SIK1, SLC2A3, SLC30A1, SNAPC1, SQSTM1, SRSF11, STC2, STK26, TAGLN, TBX3, TFF3,
TGFA, TIGAR, TIPARP, TMT1A, TRIM22, TSC22D3, TUFT1, VWA5A, ZBTB18, ZMAT3, ZNF274

Down-regulated or lower (65):
RRM2 S100A9 UNG TRIB3 S100A7 CDCA4 CDC25A IFITM2 ANK3 CHEK1 KCTD12 DPYSL2 SLC5A6 TACC1 GINS1 PRKCA LTF CHEK2 UBE2C DSCC1 HELLS TOP2A B4GALT5 LPCAT1 CENPA
HPGD MELK CCNE2 TUBB VGLL4 NRN1 DKK1 HSD17B11 PDGFD KIF15 DCK FEN1 CDK1 JADE2 ASF1B DNM1 MCM10 MCM6 HSPA8 MCM2 IMPA2 LAPTM4B CXCL5 TCTN1 HOXC6
VCAN CRABP1 GATM GRWD1 CCND1 SERPINE2 MSH2 PBK NLGN4X RAD54B CCNA2 KIF11 POLE2 BSG ADGRG6
